LJP009 A549 24H-regorafenib-10
Homo sapiens, Enrichr library LINCS L1000 Chem Pert

Set type: genes differentially expressed after treatment with a drug or compound
Resource: https://clue.io/

Up-regulated or higher (43):
- AARS1 (alanyl-tRNA synthetase 1)
- ASNS (asparagine synthetase (glutamine-hydrolyzing))
- ASS1 (argininosuccinate synthase 1)
- ATF4 (activating transcription factor 4)
- CARS1 (cysteinyl-tRNA synthetase 1)
- CBS (cystathionine beta-synthase)
- CFB (complement factor B)
- CFD (complement factor D)
- CLIC4 (CLIC family member 4)
- COL4A1 (collagen type IV alpha 1 chain)
- DEPP1 (DEPP autophagy regulator 1)
- DUSP1 (dual specificity phosphatase 1)
- FABP7 (fatty acid binding protein 7)
- FHL2 (four and a half LIM domains 2)
- GADD45A (growth arrest and DNA damage inducible alpha)
- GADD45B (growth arrest and DNA damage inducible beta)
- HLA-B (major histocompatibility complex, class I, B)
- HLA-DQA1 (major histocompatibility complex, class II, DQ alpha 1)
- IGFBP7 (insulin like growth factor binding protein 7)
- IL32 (interleukin 32)
- JUN (Jun proto-oncogene, AP-1 transcription factor subunit)
- KRT17 (keratin 17)
- KRT18 (keratin 18)
- MOCOS (molybdenum cofactor sulfurase)
- NEAT1 (nuclear paraspeckle assembly transcript 1)
- NUPR1 (nuclear protein 1, transcriptional regulator)
- PCK2 (phosphoenolpyruvate carboxykinase 2, mitochondrial)
- PIPOX (pipecolic acid and sarcosine oxidase)
- PSAT1 (phosphoserine aminotransferase 1)
- PSMB9 (proteasome 20S subunit beta 9)
- PYCR1 (pyrroline-5-carboxylate reductase 1)
- RBCK1 (RANBP2-type and C3HC4-type zinc finger containing 1)
- SARS1 (seryl-tRNA synthetase 1)
- SERPINE1 (serpin family E member 1)
- STEAP3 (STEAP3 metalloreductase)
- TNIP1 (TNFAIP3 interacting protein 1)
- TNNC1 (troponin C1, slow skeletal and cardiac type)
- TRIB3 (tribbles pseudokinase 3)
- TSC22D3 (TSC22 domain family member 3)
- TUBB2B (tubulin beta 2B class IIb)
- VEGFA (vascular endothelial growth factor A)
- WARS1 (tryptophanyl-tRNA synthetase 1)
- YARS1 (tyrosyl-tRNA synthetase 1)

Down-regulated or lower (11):
- LXN (latexin)
- ST3GAL5 (ST3 beta-galactoside alpha-2,3-sialyltransferase 5)
- GNAI1 (G protein subunit alpha i1)
- CDC25A (cell division cycle 25A)
- FASTKD5 (FASTK mitochondrial RNA regulator 5)
- NQO1 (NAD(P)H quinone dehydrogenase 1)
- CYP1B1 (cytochrome P450 family 1 subfamily B member 1)
- TIPARP (TCDD inducible poly(ADP-ribose) polymerase)
- RAP1GAP (RAP1 GTPase activating protein)
- KCTD12 (potassium channel tetramerization domain containing 12)
- TIMP3 (TIMP metallopeptidase inhibitor 3)
